Gene list: LJP006 MDAMB231 3H-imatinib-10
Species: Homo sapiens
Database: Enrichr library LINCS L1000 Chem Pert
Set type: genes differentially expressed after treatment with a drug or compound
Resource: https://clue.io/

Up-regulated or higher (32):
RSL1D1, ZHX2, BEX1, MTSS1, ABLIM1, NETO2, EMX2, ITM2C, EMP1, PID1, MDK, PRUNE2, HLA-DRA, AQP3, ACKR3, FABP6, MAOB, RASGRP1, SERPINA1, TSPAN7, TMT1A, RCAN2, ALDH5A1, MAL, PNMA2,
EMP2, PPP1R3C, IGFBP2, CPE, CIAO3, NREP, IL13RA1

Down-regulated or lower (31):
- TBX3 (T-box transcription factor 3)
- GSN (gelsolin)
- TYMS (thymidylate synthetase)
- AGR2 (anterior gradient 2, protein disulphide isomerase family member)
- SFRP1 (secreted frizzled related protein 1)
- LAMB1 (laminin subunit beta 1)
- CLEC2B (C-type lectin domain family 2 member B)
- FAS (Fas cell surface death receptor)
- ALDH1A3 (aldehyde dehydrogenase 1 family member A3)
- ACSL1 (acyl-CoA synthetase long chain family member 1)
- TCN1 (transcobalamin 1)
- SOX9 (SRY-box transcription factor 9)
- CLC (Charcot-Leyden crystal galectin)
- MARCKSL1 (MARCKS like 1)
- LTF (lactotransferrin)
- NKX3-1 (NK3 homeobox 1)
- EREG (epiregulin)
- PLAAT3 (phospholipase A and acyltransferase 3)
- ANXA3 (annexin A3)
- EIF1AY (eukaryotic translation initiation factor 1A Y-linked)
- HBD (hemoglobin subunit delta)
- TFF1 (trefoil factor 1)
- NOP56 (NOP56 ribonucleoprotein)
- LAP3 (leucine aminopeptidase 3)
- IFITM1 (interferon induced transmembrane protein 1)
- RARRES1 (retinoic acid receptor responder 1)
- MMP9 (matrix metallopeptidase 9)
- CDCA4 (cell division cycle associated 4)
- DDX3Y (DEAD-box helicase 3 Y-linked)
- PRKAR2B (protein kinase cAMP-dependent type II regulatory subunit beta)
- QDPR (quinoid dihydropteridine reductase)
